Organism: Mus musculus
Source: Enrichr library TF Perturbations Followed by Expression
Set type: genes differentially expressed after knockdown, knockout, mutation or overexpression of the named gene
Resource: http://www.ncbi.nlm.nih.gov/geo/

Up-regulated or higher (323):
Abhd4, Acaa2, Acadvl, Acot1, Acta2, Actg1, Actg2, Adgre5, Adk, Aebp1, Ahsa1, Akr1a1, Aldoa, Angptl4, Anp32b, Anxa1, Anxa8, Ap1s1, Ap3b1, Apoe, Arl6ip5, Atp13a2, Atp5f1c, Atp5f1e, Atp5mc2,
Atp6v1g1, Bst2, C3, Cacybp, Calm2, Capzb, Carhsp1, Cavin2, Ccdc80, Ccn2, Ccng2, Cct5, Cd14, Cd63, Cd74, Cdc37, Cdc5l, Cfb, Cfh, Chchd2, Chmp4b, CLCA3P, Cldn5, Clta, Cnbp,
Cnn1, Col1a2, Col6a1, Comt, Cox4i1, Cox5b, Cox6a1, Cpe, Crip1, Csrp1, Csrp2, Ctnnb1, Ctsd, Ctss, Ctsz, Cyb5a, Dazap2, Dbp, Ddah2, Ddit4, Ddost, Des, Dnaja1, Dnajb1, Dnttip2,
Dpt, Dstn, Dync1i2, Dynll1, Eef1g, Eef2, Efemp1, Ehmt2, Eif1, Eif2b2, Eif3c, Eif3f, Eif3g, Eif3h, Eif3l, Eif3m, Eif4a2, Eif4h, Elob, Emc10, Emg1, Eml2, Nbl1, Esd, Fxyd6,
Gabarapl1, Gas1, Gdi2, Gnai3, Gnb2, Gpx1, Gstm1, Gstm3, H2ac1, H2az1, H2az2, H3c4, H3f3a, Hexim1, Hmgn1, Hnrnpab, Hnrnpm, Hsp90aa1, Hsp90ab1, Hspa1a, Hspa8, Hspb1, Hspd1, Hsph1, Htra3,
Hyal2, Idh3g, Ifitm1, Ifitm3, Igfbp6, Ik, Irf2bpl, Bri3, Jund, Kctd15, Klf10, Klf4, Klf6, Krt15, Krt19, Krt8, Lamp1, Lamtor3, Laptm4a, Lgals1, Lgals3, Lonp2, Lsm3, Lsm4, Lsp1,
Ltbp4, Lum, Lzts2, Maf1, Maged2, Map1lc3b, Marcks, Mat2a, Max, Megf8, Mfge8, Mgp, Mknk2, Moxd1, Mrfap1, Psap, Mtch1, Myh11, Myl6, Myl9, Mylk, Ndufa13, Ndufb8, Nedd8, Nenf, Nfkbia,
Npdc1, Npm1, Nsfl1c, Nucleolin, Nudc, Oaz1, Ogn, P4hb, Paip2, Park7, Pbxip1, Pcna, Pcnp, Pcolce, Pcp4, Pgrmc1, Phc2, Pigq, Pigt, Pnkd, Pnrc1, Polr1c, Postn, Ppid, Ppp1ca,
Ppp1cc, Prdx2, Prelp, Prmt2, Psenen, Psma7, Psmb6, Psme1, Ptn, Pttg1ip, Pura, Rab5c, Rabac1, Rad21, Raly, Rarres2, Rcn3, Rnase4, Rnh1, Rnpepl1, Rp9, Rpl10, Rpl10a, Rpl13a, Rpl15,
Rpl17, Rpl18, Rpl18a, Rpl19, Rpl26, Rpl28, Rpl34, Rpl35, Rpl36, Rpl4, Rpl41, Rpl5, Rpl7, Rpl7a, Rpl8, Rplp0, Rps10, Rps13, Rps14, Rps15, Rps15a, Rps18, Rps19, Rps2, Rps23,
Rps25, Rps26, Rps29, Rps5, Rps8, Rps9, Rpsa, Rspo1, Rsrp1, S100a11, S100a6, Sap30l, Saraf, Sart1, Scap, Sdcbp, Selenof, Selenom, Sem1, Septin2, Serinc1, Serpinb11, Serping1, Sf3b2, Sfr1,
Sgce, Spp1, Slc25a4, Slc25a5, Smtn, Snrpb, Snrpg, Snx1, Snx17, Snx5, Sparc, Sparcl1, Sqstm1, Sumo1, Tagln, Tagln2, Tceal6, Timp2, Tm4sf1, Tmbim6, Tmed9, Tmem176b, Tmem43, Tmem50a, Tmsb4x,
Tpm1, Tpm2, Tpm4, Tspan4, Tuba1a, Tuba1b, Txnip, U2af1, Ubb, Ubc, Ube2s, Uqcrc2, Uqcrh, Use1, Vapb, Vdac1, Vti1b, Xpc, Ybx1, Ywhaq, Zc3h11a, Zyx

Down-regulated or lower (230):
Cdk9, Calb1, Rpl11, Pabpc1, Timm44, Psmd3, H1f2, Atp5mc3, Rpl37a, Zbtb4, Crip2, Sfrp2, Fzd1, Fbxo32, Lrrc17, Hoxa11, Jchain, Slc25a11, Cxcl14, Midn, Pnpla2, Krtap4-6, Chchd10, Cc2d1b, Neat1,
Ndst1, Sharpin, Calm3, Gas5, Ptms, Grn, Mgrn1, Srrm2, Wt1, Rps12, Fabp4, Lrig3, Rps27, Hint1, Rps27a, Pacsin3, Plekhs1, Fryl, Ppp1cb, Pi4k2a, Rps21, Strn3, Rnf7, Uqcc3, Ndufa7,
Myh9, Hdac5, Gpc1, Rgma, Clasrp, mt-Nd4l, Preb, Plpp3, Ptpra, Mbtps1, Erh, Rps4x, Rpl30, Lypla2, Atf5, Cirbp, Arhgap35, Rps11, Coxfa4, Id2, Clic1, Dctn6, Wfdc2, Miip, Cfd,
Tgif2, Pdia3, Gpc3, Serpinh1, Rpl38, Cox7a2l, Fam193b, Tgfbi, Tut1, Ndufb3, Selenop, Rplp2, mt-Co2, Numa1, Pheta1, Cox14, Atp5po, Fasn, Cdk2ap2, Rpl27, Rack1, Acbd4, Rin2, Gdpd3, Itgb5,
Tfap2e, Rhoc, Hmgb1, Rps7, Ddr1, Ptma, Gmpr, Actn4, Golga4, Anpep, Rpl39, Fam168b, Cbx7, Morf4l2, Ptprf, Tspan31, Pdgfrb, Zfp36l1, Adgra2, F3, Arhgef25, Ctsl, Fau, Romo1, Slc6a6,
Srsf5, Fxyd4, Rplp1, Syn1, Hddc2, Brd2, Aqp1, Ldhb, Taok1, Cox17, Mitf, Zcchc7, Tbx3, Ndufa8, Cldn10, Dcn, Rps20, Rps16, Stk25, MT2A, Zbtb20, Slc7a8, Txndc17, Polr3gl, Dpf1,
Mpzl1, Maged1, Pttg1, Irf2bp2, Ubald2, Rpl23a, Echdc2, Matn2, Lrrc58, Rps24, Fhl1, Cd34, Gsn, Snrpf, Siva1, Mmp11, Cd81, H1f10, Igfbp7, Pink1, Dctn3, Apcdd1, Haus4, Slc4a7, Dnal4,
Crybg3, Utp11, Mrpl55, Eef1a1, Esr1, Selenbp1, Pcbp1, Gstp1, Rpl12, Cd9, Ppic, Ppp3ca, Cox7a2, Cox6c, Myl12b, Thy1, Bola1, Adamdec1, Id1, Plekho1, Ptp4a2, Gstm2, Ndufb11, Pdgfra, H3f3b,
C12ORF57, Klf2, Atp5mk, Sec61a1, Ramp2, Rpl35a, Pamr1, Slc2a1, Rab6b, Fam111a, Igf2r, Klhl26, Cdkn1c, Rpl23, Rusc1, Anapc5, Hoxa10, Meis2, Dio2, Ewsr1, Cyb5b, Uba52, Rpl3, Tpt1, Maf,
Fbln1, Tomm7, Fbrsl1, Rpl9, Actr10

Gene set: ESR1 KO MOUSE GSE53812 CREEDSID GENE 2898
Study: GSE53812
